Organism: Homo sapiens
Source: Enrichr library LINCS L1000 Chem Pert
Set type: genes differentially expressed after treatment with a drug or compound
Resource: https://clue.io/

Up-regulated or higher (175):
VCAM1, HOXD1, DST, C2CD2L, C1QB, APOE, ACOT9, CALD1, EDA, BCLAF1, DNAH3, AP3S2, ZNF83, CYP2A7, NUP188, ALG8, AP1S2, TRAP1, ZNF91, CRISP1, AKR1C2, EDDM3B, PVALB, ATF1, ADRA2A,
GHR, PPP6R1, DHX38, ANO2, ACO2, FEZ2, NR3C1, PTK2B, H2AZ2, CD58, C2orf68, GINS2, ERBB3, BAP1, FBXL12, DKFZP434A062, CHMP4A, CDC14B, CD68, AP1S1, BEX4, GRIN1, BARX1, ARF6, SRCAP,
COPS8, CAMK2B, APIP, PTPRC, CACNG5, CCNA2, POU5F1P4, SEPTIN6, ATP5F1D, GOLGB1, COL6A3, CCDC86, CEP72, AAK1, BCL7C, GOLGA2, CDC23, CREG1, ACOT11, RIMS2, ARHGEF18, CASP1, ARF3, STUM, CYLD,
C3orf18, IMP4, LGR5, TMEM230, MRPS12, JAG2, TCF21, XK, ELP3, HLA-DRA, CCHCR1, SLC2A6, ANGPTL2, CDK13, EMG1, EPS8L1, DGCR8, LEPR, EDEM3, TMEM97, CYP3A43, ZNF816, HMGXB4, C1QA, CINP,
ZNF813, DCTD, PVR, PPP2R5D, DNMT3L, NR2E3, ASPH, ZNF821, ALDH1B1, PPIG, LAMA3, NEU2, DKK3, L1CAM, DPT, CA4, CA14, ARID1A, BNIP3, MPIG6B, PAGR1, DR1, PRC1, THAP12, LINC00588,
PYY, HFE, ARL2BP, DICER1, FMO2, C10orf95, GRWD1, LAP3, ACLY, CCNA1, ZNF862, RETREG2, DUSP22, CCR9, COPS7B, PIN1P1, TCP11L1, ELK1, RACGAP1, PROS1, FCER1G, ADH5, DNASE1L3, GOLGA1, BRCA2,
SLC5A6, ACAN, FOSL2, GRK6, PTGES, DPM3, AMDHD2, EHD4, CXCL5, DDX31, ENDOU, EFNB2, ZNF814, APMAP, CAPRIN1, BMP15, ALDH7A1, GSTM1, LHFPL6, HNRNPH3, PDE3B, ARHGAP11A, GTPBP8, NCK1, PLAAT2

Down-regulated or lower (214):
TRAPPC6A, USP7, FKBP1A, RITA1, MYL9, CACNG2, DIMT1, OGFOD3, GABRR2, EVI2B, IL1A, FPGT, GABRP, DDOST, CAMLG, ATRX, DMAC2L, GPR161, KLHDC8A, ARL3, HILPDA, ETHE1, ARIH1, ALG12, B3GALT1,
ACKR1, AP2S1, COMT, BIN1, UBE2L6, ANKRD1, NIPSNAP1, ANKRD12, DPF2, RFX5, CALY, COL11A1, CHD3, DYRK1B, EIF4A1, DSP, FERMT2, EPHB1, LINC00652, BBS4, VPS72, EIF4G1, HS3ST3A1, PPP1R13B, UTP25,
FBXO11, WNT6, TUBB6, CNOT7, GAPDH, PCM1, ADAM22, SLC25A16, AMH, ASGR1, PGM5, NUP214, ANKRD13C-DT, TOP2A, CASK, ABHD6, GBX1, NAV2, CCNB2, EVX1, GIPC1, SKP1, AARS1, PDGFA, ARAP2,
DDX3X, COL10A1, RPA3, CAPN3, GLI2, ACTN4, DNASE2, ATP2A3, KCNK15, MYBL2, EFNA4, KNL1, CLCN3, DUSP4, ADCY2, EIF3M, ZNF395, HR44, NUP133, BMP7, AMD1, ANGPT2, RBM48, ABHD17A, NISCH,
ARPC4, ANXA2P3, NENF, VAT1, CISD1, EXOSC2, ADAT1, CD84, CGA, CBLL1, POLG2, GYPA, HEATR1, HAX1, DVL2, FBXO21, SHC1, EED, TARBP1, AKT3, DDX43, CLTB, ATP5PD, RRN3, DNAH17,
AQP9, BCKDK, RUVBL1, CIAPIN1, FHL1, RLBP1, CYP1A1, RNMT, RBMS1, CDK19, GRIN1, BUB1B, ANKRD49, NUDT21, GH1, CDKN2D, WDR83OS, CTAG2, ADCY1, HBB, CDKN1C, TBC1D1, ELK4, CDHR5, IFNA2,
ACTR2, CDV3, ACTR5, DDR1, ALDH3B1, LYRM1, ELF4, ATAD3A, AASDHPPT, GORASP2, CHRNA4, CATSPERB, FOXI1, CBX3, CCHCR1, AURKA, CD207, NCK2, IKBKE, ACVR1, ELAVL1, TEX264, CDK4, ADGRE3, KNG1,
CD80, H3C8, TRIB1, ARFIP1, ARID4B, CD209, TMEM267, FMO4, AGER, BMP4, EIF1, TMCO1, MVB12B, CROCC, FAM216A, SPTAN1, CIRBP, ARMC9, ARHGAP35, AKT1, ALX3, KDELR2, ERAP1, ALMS1, ATP6V1A,
CTSE, GRAMD1B, MAGOHB, MMP2, APC2, RAE1, GABRG2, EPB41L1, AP1M2, GRM4, PUM2, AP3D1, GPRASP3, ST7

Gene list: CPC006 PC3 24H-hdac6 inhibitor isox-10.0
